# CRCGN015_MCF10A.WT.HP_24H:F19

Organism: Homo sapiens
Source: Harmonizome dataset Carcinogenome Chemical Perturbation Carcinogenicity Signatures
Set type: small molecule perturbation
Association: gene-small molecule perturbation associations by differential expression of gene following small molecule perturbation
Measurement: gene expression by L1000 assay

caffeic-acid 98.44 um perturbation at 24 h in MCF10A.WT.HP (Carcinogenome)

Increased expression (30):
- ST3GAL5 (ST3 beta-galactoside alpha-2,3-sialyltransferase 5)
- PPARG (peroxisome proliferator activated receptor gamma)
- GSTM2 (glutathione S-transferase mu 2)
- SNAP25 (synaptosome associated protein 25)
- C2CD2 (C2 calcium dependent domain containing 2)
- EPHB2 (EPH receptor B2)
- SNX11 (sorting nexin 11)
- GARRE1 (granule associated Rac and RHOG effector 1)
- SYNE2 (spectrin repeat containing nuclear envelope protein 2)
- NUP205 (nucleoporin 205)
- GALNT14 (polypeptide N-acetylgalactosaminyltransferase 14)
- GNA15 (G protein subunit alpha 15)
- NSG2 (neuronal vesicle trafficking associated 2)
- SYT1 (synaptotagmin 1)
- BACE2 (beta-secretase 2)
- PIH1D1 (PIH1 domain containing 1)
- GPATCH8 (G-patch domain containing 8)
- G6PC3 (glucose-6-phosphatase catalytic subunit 3)
- TCFL5 (transcription factor like 5)
- WWOX (WW domain containing oxidoreductase)
- CZIB (CXXC motif containing zinc binding protein)
- NDUFB2 (NADH:ubiquinone oxidoreductase subunit B2)
- CUL1 (cullin 1)
- APIP (APAF1 interacting protein)
- SV2B (synaptic vesicle glycoprotein 2B)
- SPX (spexin hormone)
- MAT2A (methionine adenosyltransferase 2A)
- GSTM4 (glutathione S-transferase mu 4)
- CHGB (chromogranin B)
- TMEM242 (transmembrane protein 242)

Decreased expression (27):
- SCYL3 (SCY1 like pseudokinase 3)
- RNF167 (ring finger protein 167)
- RGS2 (regulator of G protein signaling 2)
- CD320 (CD320 molecule)
- GDF15 (growth differentiation factor 15)
- HMGCR (3-hydroxy-3-methylglutaryl-CoA reductase)
- RIGI (RNA sensor RIG-I)
- PMM2 (phosphomannomutase 2)
- SFT2D2 (SFT2 domain containing 2)
- PRR13 (proline rich 13)
- SUCO (SUN domain containing ossification factor)
- GRAMD1C (GRAM domain containing 1C)
- CANT1 (calcium activated nucleotidase 1)
- CNPY4 (canopy FGF signaling regulator 4)
- RPA3 (replication protein A3)
- HIF1AN (hypoxia inducible factor 1 subunit alpha inhibitor)
- HHAT (hedgehog acyltransferase)
- NRBF2 (nuclear receptor binding factor 2)
- SAMD9 (sterile alpha motif domain containing 9)
- S100A4 (S100 calcium binding protein A4)
- CDR2L (cerebellar degeneration related protein 2 like)
- MTMR11 (myotubularin related protein 11)
- TEAD3 (TEA domain transcription factor 3)
- ABCA12 (ATP binding cassette subfamily A member 12)
- TKT (transketolase)
- ELOVL6 (ELOVL fatty acid elongase 6)
- EFNA4 (ephrin A4)
